Gene list: CPC014 A375 6H-k784-3188-10.0
Species: Homo sapiens
Database: Enrichr library LINCS L1000 Chem Pert
Set type: genes differentially expressed after treatment with a drug or compound
Resource: https://clue.io/

Up-regulated or higher (152):
AASS ABCA4 ABI2 ADCYAP1 ADGRG1 ADH5 ADRA1A AGO2 ALG12 AP1S1 ARHGAP28 ARHGEF3 ARL6IP1 ATOSB ATP1B1 ATP6V0A1 ATXN10 BCL6 C2CD2L CBLL1 CCKAR CCND1 CCND2 CEP104 CEP76
CFH CLCNKB COX7B CPD CXCR5 DCAF11 DDX28 DDX31 DECR2 DICER1 DLGAP4 DNASE1L2 DNMT1 DTL DTNA DTX2 DYNC1LI2 EHBP1 EHD2 EPS15 FBXO7 FERMT2 FGF14 FOXC2 GAPDH
GTF2H2B HAVCR1 HNF4G HOMER2 HSP90B1 HUS1 IDUA IFI44L IFNW1 IFT81 IGHM IL16 IL17RC IL18RAP INF2 INVS IPPK ITGA2B ITGB3 ITM2B ITPR1 JAG2 KCND3 KCNJ12 KCNQ2
KCNS1 KDM4A KDM6A KHSRP KIF18B KIRREL1 KLHL26 KRT4 KRT5 LAMP2 LAP3 LOC100508797 MAPRE3 MELK MLEC MPP3 NASP NEMP1 NEU2 NMT1 NOTCH1 NPM1 NPR2 NR0B1 NR0B2
NR4A3 NSUN5P1 NUSAP1 OGT OPRPN OR7A5 PAX4 PGGT1B PHGDH PHKA1 PHKB PIP4K2A PLCE1 PLSCR1 PPFIBP2 PPIA PPP1CC PPP1R12B PPP1R13L PRKCI PROM1 PRPF18 PRR14 PTK2B PTMA
PTPRJ PYY RELB RETSAT RNF34 SGF29 SYNRG SYTL2 TADA3 TBC1D1 TBC1D31 TCP10L TCP11L1 TFCP2 TG THY1 TJAP1 TMEM156 TNK2 TRAM2 TRPM3 USP15 UTP14A UTP25 WASHC3
WWOX ZNF407

Down-regulated or lower (86):
ADAM3A, ADM, ADO, AGBL2, ALX3, AP1S1, AP3S2, ARHGAP25, ARMC9, ARMH3, ARRB2, ASGR2, ATP6V0A2, ATXN7L1, B4GALT3, BABAM2, BCAT1, BEND5, BLNK, BLOC1S1, BLVRA, BMP2K, BTC, C2, CA5BP1,
CACNB1, CALM1, CCL5, CCND3, CD33, CDKN2A, CEP135, CHEK2, COBLL1, COL4A6, COL8A1, COPB2, CPNE6, CSGALNACT2, CSH1, CSNK2A1, CSPG4, CYP1A1, DAXX, DHRS12, DHRS2, DHRS9, DLD, DNAJC1, DNAJC4,
DNASE2, DOCK5, DUSP4, DYRK1B, EEF1D, EGFR, EHMT1, ESS2, FH, FLOT1, GDPD5, GP2, GRAMD1C, GRIN2C, H2BC8, HADHB, HCG4, HESX1, HLA-DMA, IPO13, JADE2, LINC01565, LYRM1, MAP2K5, MTERF3,
NOS3, NPEPL1, NTRK2, PCM1, PEBP1, PRB1, PRKACA, PVRIG, QTMAN, TNFRSF4, TP53BP1
